ADCY7
Homo sapiens, Harmonizome dataset LINCS L1000 CMAP CRISPR Knockout Consensus Signatures

adenylate cyclase 7. This gene encodes a membrane-bound adenylate cyclase that catalyses the formation of cyclic AMP from ATP and is inhibitable by calcium. The product of this gene is a member of the adenylyl cyclase class-4/guanylyl cyclase enzyme family that is characterized by the presence of twelve membrane-spanning domains in its sequences. Several transcript variants have been observed for this gene, but the full-length natures of only two have been determined so far. [provided by RefSeq, Oct 2013] (NCBI Entrez Gene Database, 113)

Link: https://ncbi.nlm.nih.gov/gene/113
Set type: gene perturbation
Association: gene-gene associations by differential expression of gene A following perturbation of gene B
Measurement: gene expression by L1000 assay

Increased expression (250):
DNAJA3 IFI27 ISG15 CA2 ATF3 CHAC1 NIBAN1 IFIT1 IFI44 MX1 IFIT3 BST2 TNFSF10 LGALS13 FABP4 LGALS3BP CLU IFI44L HERC5 RTN2 CDKN1A LUM CXCL10 AKAP12 HSPB1
ASNS SLC38A2 RND3 CD40 BIRC3 RSAD2 IFI16 IFI6 TFAP2C GCH1 CFB IFIT5 IL32 CITED2 SLC16A1 OASL CD36 SST MYO1C HERC6 NID1 MT1G ORC1 IRF9 PLIN2
TIMP1 TRIM14 MT1M TBC1D9 ARNT2 TRIM22 IFIT2 BTG3 EEF1A2 CFD OAS2 MT1E LY96 CASP8 MYBPC1 CYP4B1 DCN ANXA3 GPM6B XAF1 CEBPB MT2A MCL1 LAPTM4B RSL1D1
OAS1 CHN1 TFPI STK10 IFITM1 ECM1 LAMP3 IL15 STC2 CXCL13 ASS1 ANXA1 CXCR4 CALML5 MT1F HBD HSPA1A SCGB2A1 DDIT3 RELB AZGP1 PEA15 AQP1 IFI35 JCHAIN
MX2 SLC6A8 SOD2 STOM IRF1 IRF7 XPNPEP1 ISG20 IER2 ACP5 PRDX2 SLC30A1 FXYD3 FKBP1B DEFB1 SP110 CSRP3 IFIH1 DDX60 CAV1 CSRP2 KRT23 HHEX IL13RA2 INHBE
IL6 ENPP2 PNO1 CD55 SAMD9 HOXB2 KLHL41 RTP4 NAT1 MAP1LC3B CLIC5 PPID UBE2B MT1H LYRM2 RYR1 SERPINB2 PHACTR4 ATP6V1G1 MXI1 FBXL12 PLK2 HSPB8 KLK11 TPM4
LTF NDN GMPR RBMS1 SNAP23 MID1IP1 SP100 L1CAM HSPA4 UXT VWF CAV2 SOCS1 ID1 ARID4A SNAI2 YIPF6 COL3A1 ADIRF HOXD1 PLSCR1 ABHD3 HACD3 EIF5A CTTN
CXCL12 GTF2B ACKR1 NEFH NES GRAMD2B AADAC ARL4A DUSP5 ZEB1 ADPRM CXCL11 MARCKS POPDC3 TRIB3 PPP1R15A ACTB TSC22D1 MAGEA4 WARS1 SELE CD59 PSAT1 MT1X ERAP1
ELF1 PTGES LYZ ZNF593 SLC22A4 FXYD5 CFH ZNF652 TUBB2A UQCR11 HOXB7 CNN3 SCUBE2 PHLDA1 MB ERBIN MT1HL1 TTN ZNF91 LMO2 ACTA1 GNG11 NCOA4 NIT1 FZD6
C7 CRK TSPAN13 XIC MYOZ2 C1S EDNRB ADH1B CCR7 PSAP OSER1 PDZD2 PIP IGF2BP3 HEY1 TSPAN31 SP140L GZMA HECA KLK10 USP15 IL18 MAP3K7CL HBB HSD17B2

Decreased expression (249):
LYN, MAP7, CTSZ, PCP4, CD9, SATB2, SFTPA2, PTPRD, HMGB3, SFN, ADO, OLFM4, LEFTY1, ABHD2, LMO3, DACH1, MAOA, NDRG1, EPHB2, PCCA, LGR5, DPEP1, MGP, NUDT11, DEGS1,
AOC1, IGFBP5, LGR4, UCHL1, AGR2, RAB25, CHI3L1, KCNN2, GALNT11, LRP4, DDR2, ALDH3A2, GLDC, RAMP1, SPINT2, TNC, PSD3, ENC1, SCD, MYH11, RTN3, XYLT1, LTA4H, RAB40B, LDOC1,
IPO13, AGAP1, HS2ST1, GNAS, ATP8A1, SPP1, PCDH9, ADAM9, FBN2, CXCL14, ADCY1, E2F2, DDHD2, AKR1C2, CCDC92, AMACR, TRPM4, REG1A, MMP7, CLEC5A, SPOCK1, ERMP1, TIMM22, TOX3, AKR1C1,
MAP3K5, SFTPB, EML3, CDH2, ST3GAL5, IDH2, TARDBP, LIMCH1, MYO6, LPCAT1, MMP12, GSTA4, GPER1, ASPH, KIF1A, EFHD2, MTA1, LCN2, SERPINA1, CYFIP2, PTMS, SERPINI1, USP7, DSP, SORBS2,
RNF43, SCPEP1, FAM168A, LIPG, PCNX4, DPY19L1, RARRES1, SYNE1, HS3ST2, ALK, SKP2, ICMT, CDH1, TPSAB1, RBPJ, DDAH1, PFKL, LRBA, CXADR, COLEC12, GRK2, ANGPT1, DTX4, GOLIM4, HOPX,
SERINC5, TM7SF2, IMPA2, MPDZ, PRRC2A, BRD2, PLOD2, MEF2C, DKFZP586I1420, REG1B, FGF9, SNAP25, ATRN, CPSF4, ABCC3, PPP1R14B, SNRNP70, JAG2, COMP, HTRA1, FASN, MLLT3, REG3A, CYP1B1, VSNL1,
ARHGAP22, SIK2, SLC47A1, ENGASE, FADS1, CAMK2B, GRB14, PTPRE, CD320, LRP5, STX1A, GALNT10, DEFA5, TRPS1, EFNB2, GOLGA8H, PCNA, CTSD, NISCH, CRYM, PRKD1, ENTPD6, DDX3Y, PHACTR1, EPCAM,
TENM4, PCCB, PLPPR1, LAMB1, CCND2, PKM, EIF6, POSTN, ZDHHC6, EPHB3, ATAT1, ARL4C, NELL1, CIT, MATN2, CLCA1, NEAT1, TRAPPC6A, RAP2A, CUEDC1, CES1, GPSM2, KIF1B, MYRIP, VIL1,
TIMP4, ALDH3A1, PNN, ALDH1L1, ATP1B2, QPCT, ZHX3, BUB3, KIAA0930, INSIG1, MMP9, PER2, AMD1, GALNT2, FERMT1, PTDSS1, NLGN1, PCYOX1, ST14, LSS, THRA, RRS1, TFF3, DPYSL4, CTPS1,
GGCT, APMAP, PAMR1, ZDHHC11, FAAH, PPFIA2, FXYD2, MPC2, MACROH2A1, RUBCNL, PTPRO, GRIA2, FOLH1B, MAFB, LILRA2, MDC1, SIRPA, FAM162A, TST, CENPE, HMGB1, STAU2, PPP1R9A, GSE1
